Set: Mt1G Luhmes Sensitive Neurotoxicity GSE150005 7
Species: Homo sapiens
Database: Enrichr library RNAseq Automatic GEO Signatures Human
Study: GSE150005
Set type: genes differentially expressed between conditions of a GEO RNA-seq study

Up-regulated or higher (250):
ABCB6, ABCE1, ABHD4, ACSS3, AIMP1, AKAP8L, AL022067.1, AMBP, AMD1, ANKHD1-EIF4EBP3, ANP32A, ANTXR2, AP000350.10, ARGLU1, ARHGAP42, ATAD2, ATF4, B3GAT2, BLM, BNIP3, BRD7, BTN3A2, BUB1B, C15orf62, C1QTNF3-AMACR,
C5orf63, CACYBP, CCDC14, CCDC57, CCNB2, CCND1, CCNL2, CCNY, CDC6, CDC7, CDCA7L, CDK1, CEP95, CERKL, CHKB-CPT1B, CKS2, CLK1, CLPTM1L, CMTM7, CNBP, CNOT2, COIL, COL2A1, COL4A5, CRACDL,
CREM, CSRP2, CTC-429P9.4, CTPS1, DAD1, DAND5, DBF4, DDX17, DDX55, DHFR, DHX15, DMTF1, DNA2, DTL, E2F1, E2F6, ELMOD1, EML4, EMP2, ENTREP2, ESCO2, EXO1, F3, FBL, FDFT1,
FGF18, FRMD6, GATA2, GCLC, GCLM, GJA1, GLCE, GNG11, GNL3, GOLGA8A, GPR155, GRB14, GRIN3A, GUCY1A2, H2AZ1, HDAC1, HEPACAM2, HERC2P2, HERC2P3, HES1, HEYL, HMGCS1, HMGN2, HMOX1, HNRNPCP1,
HSD17B7, HSP90B1, HSPA8, HSPA9, HSPD1, HSPE1, HSPH1, ID1, IFI44, IFI44L, IFITM1, IFITM2, IGFBP5, INPP5D, INSIG1, IP6K3, KCNIP1, KCTD12, KCTD6, KHDRBS2, KLF10, KPNA5, LBR, LDHA, LFNG,
LGR5, LILRA6, LIPG, LPIN1, LRCH1, LRP8, LUC7L, LUC7L3, MAD2L1, MAN2A1, MANF, MAT2A, MCM3, MCM5, ME1, MFN1, MGST1, MPZ, MRPS28, MSMO1, MT1E, MT1F, MT1G, MT1X, MT2A,
NASP, NKTR, NME1-NME2, NMT2, NOP56, NQO1, NRBP2, NUSAP1, ORC6, ORMDL1, OVOS2P, P4HA1, PABPN1, PAGR1, PAXBP1, PCLAF, PDCD5, PDE1C, PDGFRB, PI15, PI4KAP1, PIEZO2, PILRB, PIR, PKD1,
PKDCC, PMAIP1, POLE2, PPARGC1B, PPP1R17, PRDM8, PRDX1, PRPF3, PRPF39, PTER, PXDN, QKI, RBM39, RBMX, RBMX2, RFC3, RFLNA, RIOX2, RND3, ROR1, RP11-1212A22.4, RP11-195E2.1, RPL22, RPS24, RPS27L,
RRP7BP, SCML2, SECISBP2, SEM1, SEPTIN11, SKP1, SLC16A1, SLC30A1, SLC30A2, SMC4, SMIM11, SNRNP70, SQLE, SRSF2, SRSF7, ST3GAL5, STK26, SULF2, SUN1, SVIL, TAF1D, TAL1, TARBP1, TBC1D3G, TENT5A,
TFPI2, TGFB2, THUMPD2, TIA1, TLX2, TMA7, TMEM123, TMEM209, TMEM273, TMEM39A, TMEM97, TMT1A, TNFRSF10B, TNFRSF10D, TOP2A, TUBA4A, TXNRD1, UBE2E3, UBE2G2, WASH5P, WSB1, ZBTB40, ZC3H11A, ZNF146, ZNF195

Down-regulated or lower (250):
ABHD2, AC011330.5, ADCY9, AFF4, AGAP1, AGPAT3, AGRN, AKAP12, AKAP6, AL034550.1, ALDH2, ALDH6A1, ALG10, ALYREF, AMFR, AMOTL2, ANK3, ANKK1, AP2B1, APC, ARL10, ASL, ATAT1, ATP13A2, ATP9A,
BAD, BBS1, BCL2L2-PABPN1, BCL9, BLTP3A, BRD1, BSN, CABLES1, CAMK4, CASTOR2, CDKN1C, CDS2, CFAP263, CH507-9B2.1, CHIC2, CLIP3, CLPTM1, CNTN2, COMTD1, CTBP2P6, CTNNB1, CTXN1, DACT3, DCX, DENND6B,
DNAJA2, DNAJC25-GNG10, DPYSL2, DPYSL3, DUSP8, EFR3B, EIF4EBP2, EP400, ETNK2, FAM131C, FAM167A, FAM168A, FAM169A, FAXC, FBXL16, FBXL20, FLYWCH2, FNDC10, FOXK1, FRY, GALNT8, GDF1, GLB1, GNAS, GON4L,
GPR153, GPRIN3, GRIN2D, H1-4, H2AC13, H2AC4, H2BC14, H2BC4, H2BC6, H3C14, H3C15, H3C2, H3C6, H4C11, H4C14, HCFC1, HCN4, HECTD4, HGSNAT, HIPK2, HNRNPUL2-BSCL2, HRK, INSM1, INTS1, JUN,
JUNB, KCNMB2, KIF26B, KLHDC3, KLHL11, KLHL29, KLHL35, LCOR, LETM1, LLGL1, LNX2, LRRC4B, MAP1B, MAP3K9, MARVELD1, MEX3D, MGAT4C, MIDN, MIEF2, MMP24, MSX1, MTCL2, MTRNR2L1, MTRNR2L10, MTRNR2L11,
MTRNR2L12, MTRNR2L4, MTRNR2L6, MTRNR2L8, MTURN, MYO5A, NDUFV3, NEB, NICOL1, NOVA2, NRSN1, OLIG1, OLIG2, PADI2, PAPPA, PARM1, PCDH10, PCDHA8, PCDHGA4, PCNX3, PGLS, PGM2L1, PIK3R2, PINK1, PLCG2,
PLEKHM3, PLLP, PLPPR2, PLXNA3, POLR2A, POM121, POMK, PPDPF, PPEF2, PPP4C, PROX1, PRRC2B, PSG2, PTH2, PTPRH, PTPRN2, PTPRS, RAB11B, RAB39B, RABGAP1L, RALGAPA1, RARA, RC3H2, REXO1, RGMB,
RIPOR1, RMC1, RP11-468E2.2, RP11-561B11.2, RP11-574F21.3, RP11-632K20.7, RP11-777B9.5, RP5-1187M17.10, RUNDC3B, SARM1, SBF1, SBK1, SCAP, SCN3B, SCUBE1, SEC14L1, SELENON, SEMA4B, SFXN3, SH3GL1P3, SIDT2, SIK2, SKI, SLC17A6, SLC35F5,
SLC5A3, SLCO5A1, SMPD1, SNPH, SOX11, SP100, SPPL3, SPTBN1, ST8SIA4, STOML1, STON2, TBC1D9, TCP11L2, TECPR2, TLNRD1, TM7SF2, TMEFF1, TMEM121B, TMEM160, TMEM178B, TMEM231, TMOD2, TMX4, TP53INP2, TRAPPC4,
TRAPPC9, TTBK1, TTC28, TTC9B, TTYH3, TUBB2B, TUBB4A, USF1, UTS2R, VIM, VPS13D, WIZ, WSB2, XKR4, ZC3H12C, ZC3H7B, ZER1, ZMYM3, ZNF142, ZNF460, ZNF592, ZNF704, ZNF778, ZSWIM8, ZXDB
